H4C7
Homo sapiens, CM4AI KOLF21J CRISPRi Gene Perturbation Atlas, Harmonizome

Up-regulated genes (183):
MINDY4B, TRIM7, RASL11A, AKAP5, NAPB, RAX, OR1C1, FOXG1, NPFF, SIN3B, GON4L, CHCHD4, HPDL, PROKR1, EVPLL, APOF, DRD3, ZNF534, LMO4, LVRN, NLRP14, DLX2, ATP6V0D2, PLA2G2C, HAO2,
TMEFF1, AMN1, KLF1, FBXO39, GSC2, TNFSF15, CTSS, MAPK11, MS4A4E, GP1BA, GPRASP3, FGF17, MUSK, COLEC10, ALX1, XPNPEP2, SPACA5, INSM1, PROX2, MPO, GDNF, GBP6, CELF3, SEH1L, TFAP2A,
FKBP14, LRG1, LTF, CREB1, OR9H1, SLC16A13, PCDHA7, PGBDF, HTRA4, DNAH2, DNA2, ABCB11, PTCHD1, TRIM62, AQP7, ELF1, AICDA, LTB4R2, DRD5, RAG1, HBZ, TGM2, CPLX4, AKNAD1, DLX3,
ATF7IP, ASB17, PCDHGB7, HLA-G, LMBR1, CHST5, CYP26C1, NDP, SCN10A, FAM53A, SNX24, MARCHF10, RNASE6, IKZF2, SLC22A11, PTGER1, GLYATL1B, FBXL20, OR13A1, MYH13, ADGRF5, PRRT4, WFDC8, RTN4RL1, CCDC9B,
PTGER2, PASD1, COL7A1, CSRNP1, PTGER3, OXGR1, UGT2B7, CBLN3, TRPC7, CTAGE9, NMBR, FSHR, TMC2, CFAP184, MANF, RIPPLY2, SETSIP, SLC2A7, PRR15L, SLC10A5, TTC24, CD1D, GPRC5D, ZNF471, CFAP144,
FGF10, EDN3, TDO2, LTB, AQP1, RAB17, CDH17, IDH2, SNTN, C1orf162, ARHGAP19, NOS3, C6orf58, TMC6, FGD3, LIN28A, KIF12, MTNAP1, CALML5, TSPAN6, KCNS2, TLR5, APOL3, CELF1, CD22,
DCST2, LDHD, BRDT, MOS, EVPL, UBXN10, FMR1NB, KLHL6, GPHA2, RP1L1, LRRC25, SP100, CPEB3, PRICKLE4, GJA4, GSTT2B, CAPN11, BHLHE40, IRX1, DHRSX, ACSM4, ANGPTL5, CRB1, CBLIF, PTX3,
HPGDS, IL19, CLCNKA, C2CD4B, RMC1, PCDHB10, NOG, WDFY4
